Gene set: GSE220520 3 V 9 ETHANOL MOUSE
Species: Mus musculus
Database: Enrichr library RummaGEO DrugPerturbations 2025
Study: GSE220520
Set type: genes differentially expressed after treatment with a drug or compound
Resource: https://rummageo.com/

Up-regulated or higher (713):
Acod1, Acox2, Acp3, Actb, Adam8, Adam9, Adamts15, Adamts4, Adora1, Adora2a, Adprh, Adrb2, Afdn, Agtrap, Aifm2, Aldh3a1, Aldh3b1, Aldoa, Alkbh6, Alox5, Alpk1, Ambp, Angptl4, Ankrd2, Ankrd66,
Ap3s1, Apcs, Apoa4, APOBEC3H, Apoc2, Apold1, Appl1, Arf1, Arf4, Arfgap3, Arfip2, Arhgef10l, Arid3a, Arl15, Arpc1b, Arpc5, Arsg, Asb5, Asns, Asprv1, Atg16l2, Atl2, Atp2a2, Atp6ap2, Atp6v0e,
Atp6v1d, B3galt1, B4galt1, B9d2, Batf, Baz1a, Bcl10, Bcl2l15, Bcl7b, Bet1l, Birc2, Blcap, Bltp1, Bmi1, Bmper, Bpgm, Bst1, Bud31, Ca4, Calm1, Calr, Calu, Camk2n2, Camkk1, Camta2,
Capg, Capzb, Cpb2, Card19, Caskin2, Ccar1, Ccdc134, Ccdc137, Ccdc149, Ccdc78, Ccdc88b, Ccl5, Ccr1, Cd28, Cd300lf, Cd302, Cd33, Cd38, Cd52, Cd63, Cd9, Cd93, Cdh3, Cdipt, Cdk16, Cdk20,
Cdk2ap1, Cdk7, Cdkn1a, Cebpd, Cenpt, Cerk, Cerkl, Cfap69, Cfb, Cfl1, Cgref1, Ch25h, Chgb, Chi3l1, Chst9, Ciao2a, Ciapin1, Cidec, Clec4d, Clec4e, Clic1, Clip2, Clptm1l, Cltb, Cltc,
Cmpk1, Cntf, Cntnap1, Col4a1, Col4a2, Copa, Copg1, Cpne8, Cpsf2, Creb3l1, Creb3l3, Creld2, Crispld2, Crlf2, Cry1, Crybb3, Csf3, Csgalnact2, Cstb, Ctbs, Ctsl, Cxcl14, Cxcl9, Cyb561, Dclk1,
Dcun1d3, Ddit3, Ddit4, Ddx28, Ddx39a, Dennd10, Dennd5a, Desi2, Dlgap2, Dnah12, Dnajb11, Dnajb5, Dnajc10, Dnajc12, Dock3, Dok3, Dpep2, Dph3, Dpp9, Dpy19l1, Dusp2, Ebi3, Ecscr, Edem3, Eed,
Eef1e1, Efna1, Efna3, Egfr, Lbp, Eif2ak3, Eif4e, Eif4g3, Elf3, Elp5, Emp1, Enpp4, Entpd7, Entr1, Epo, Erc1, Ercc3, Erh, Erlec1, Esam, Etfbkmt, Eva1c, Exosc4, Ezr, F11r,
Faap20, Fabp4, Fam135a, Fam187b, Fam222a, Farsa, Fbn1, Fbxo2, Fbxo44, Fcamr, Fcer1g, Fga, Fgb, Fgg, Fgl1, Fhl3, Ficd, Fis1, Fkbp1a, Flot1, Fndc3b, Fosl2, Foxl1, Foxred1, Fpr2,
Frzb, Fscn2, Ftsj3, Fxyd5, Fyb2, Gabre, Gadd45g, Gan, Gapdh, Gas2l1, Gata6, Gba1, Gde1, Gfpt1, Gfpt2, Ginm1, Gipc1, Gja1, Gla, Cycs, Gmppa, Gnb1, Gnl3l, Golga4, Golt1b,
Gosr2, Gpat3, Gpha2, Gpr107, Gpr31, Gpr35, Gprc5b, Grina, Grn, Gtf2a2, Gtf2e1, Gtf3c6, Gzmb, H13, Hacd3, Hars1, Hcls1, Heatr1, Heg1, Hesx1, Hexim1, Hilpda, Hmox1, Hnrnpa2b1, Hnrnpu,
Homez, Hook1, Hp, Hprt1, Hpx, Hrct1, Hsp90aa1, Hspa13, Hspa5, Hspb8, Icam1, Ifitm5, Ift43, Igsf5, Il10, Il18bp, Il1r1, Il1r2, Il36g, Il6, Inhbb, Insc, Insig2, Irak3, Irf7,
Itga5, Itga7, Itgam, Itgb3, Itih3, Itih4, Itm2c, Jak3, Junb, Katnb1, Kcne4, Kcnj8, Kctd1, Kctd17, Kdm4a, Klhdc10, Kras, Krt222, L3mbtl3, Lama5, Lbhd1, Lcn2, Ldha, Leng9, Leprotl1,
Lgmn, Litaf, Lox, Lpgat1, Lrfn3, Lrg1, Lrrc70, Lsm12, Ltb4r1, Ltf, Ly6d, Lysmd3, Lyve1, Mab21l2, Macroh2a2, Mad2l2, Mamstr, Man2a1, Manf, Map3k1, Map3k14, Map4k4, Map7d1, Mapk13, Mapk7,
Marchf9, Marco, Mbd6, Mcemp1, Med24, Megf8, Meis3, Mettl1, Mgat5, Miga1, Miox, Mmp14, Mmp7, Mmp9, Morf4l2, Mpg, Mpzl1, Mrpl17, Ms4a4a, Msn, Mt3, Mtdh, Mthfd1l, Mthfd2, Mtnr1b,
Mvp, Myd88, Mydgf, Myo16, Myo1g, Myom3, Nap1l1, Nck1, Ncstn, Nde1, Necap2, Nedd9, Nek6, Nek9, Nelfa, Nemf, Nfasc, Nfia, Nfil3, Nfkbia, Nfkbie, Nfkbiz, Ngdn, Ngf, Nipa2,
Nipsnap2, Nkiras1, Nkx3-1, Nlrp12, Nnmt, Nob1, Nol12, Nop58, Nos3, Npy, Nrbp2, Nrg1, Nrg4, Nsrp1, Nucks1, Nudt18, Nupr1, Nus1, Nxf1, Ocstamp, Olr1, Or10j5, Orai2, Orm1, Ormdl3,
Osbp, Osbpl10, Osmr, Ovca2, P3h1, Pak1ip1, Pakap, Pawr, Pcsk5, Pde1b, Pdia3, Pdzrn3, Pelo, Pex11a, Pfdn4, Pfn1, Pglyrp1, Pgm1, Pgm3, Phf20l1, Phf5a, Phgdh, Pid1, Pik3c2a, Pim1,
Piwil2, Pkm, Pla2g7, Plac8, Plaur, Pld1, Plekha1, Plin4, Plpp5, Pno1, Pnp, Pole4, Polr2d, Polr3d, Pon2, Pou6f1, Ppp1r18, Ppp2r5b, Prcp, Prelid3b, Prg4, Prok2, Pros1, Prpf31, Prpf38a,
Prr13, Prss16, Prune1, Psmb5, Psmc5, Psmd13, Psmd8, Psme3ip1, Pstpip1, Ptpn1, Ptprn2, Qsox1, Qsox2, R3hcc1l, Rab11fip4, Rab18, Rab34, Rab4b, Rab7, Rabepk, Rac2, Rap1gap2, Rasd1, Rbm3, Rbx1,
Rcan2, Rccd1, Rel, Relt, Rhbdd2, Rhbdf2, Rhoc, Rilpl1, Rilpl2, Rint1, Ripk3, Rp9, Rpap3, Rpl27a, Rpl7l1, Rpp38, Rps27a, Rras, Rrs1, Rsph4a, Rtf2, Rtn4rl2, Rwdd4a, S100a11, S100a6,
S100a8, S100a9, S1pr2, Sack1a, Sack1g, Sbno2, Scamp5, Scara5, Scn8a, Scrg1, Scyl2, Sdsl, Sebox, Sec13, Sec22b, Sec23ip, Sec24d, Sec61a1, Sec61g, Secisbp2, Selenos, Selp, Sema4c, Sema6b, Serinc1,
Serinc3, Serp1, Serping1, Sh3bgrl3, Sh3pxd2b, Skap2, Skil, Slc11a1, Slc11a2, Slc16a3, Dda1, Slc35b1, Slc35e4, Slc35g2, Slc37a1, Slc39a10, Slc39a7, Slc40a1, Slc41a2, Slc45a3, Slc75a1, Slco4c1, Smim45, Snx10, Snx11,
Socs3, Sowahb, Spats2, Spcs2, Sppl2a, Spryd3, Spsb3, Srgn, Srp19, Srp68, Srprb, Ssr1, Ssr2, Ssr3, Ssu72, St7l, Steap4, Sting1, Stt3b, Stx18, Sumo3, Supt16, Surf4, Swsap1, Sybu,
Synpo, Sys1, Syt12, Syvn1, Tacc1, Tacc2, Tada2b, Taf1c, Tagln2, Tbc1d24, Tbcb, Tbl2, Tdo2, Tenm1, Tes, Tfdp1, Tfg, Thbd, Thpo, Timm10b, Timp1, Tinagl1, Tle3, Tlnrd1, Tm4sf4,
Tm9sf1, Tmbim4, Tmed10, Tmed2, Tmed4, Tmed7, Tmed9, Tmem119, Tmem120a, Tmem125, Tmem167, Tmem214, Tmem248, Tmem258, Tmem263, Tmem268, Tmem41a, Tmem82, Tmem9b, Tmprss2, Tnfaip3, Tnip1, Tor3a, Tpd52, Tpgs1,
Tpm4, Traf2, Traf3, Tram1, Tram1l1, Trem1, Trim27, Trmt61a, Trp53rkb, Trpv2, Tsen54, Tspo, Tssc4, Ttc33, Ttpal, Tuba8, Tusc3, Tut1, Txlna, Txndc11, Uba5, Ube2f, Ube2g2, Ube2m, Ubfd1,
Ubtd1, Ufm1, Upf2, Upp1, Uso1, Usp35, Usp39, Vamp5, Vars1, Vasp, Vcan, Vim, Vma12, Vmp1, Vta1, Vtn, Vxn, Wfdc2, Wtap, Xpnpep1, Xrcc4, Xrra1, Xtbd1, Yipf5, Yod1,
Ypel4, Zbtb21, Zbtb7a, Zbtb8os, Zc3h12a, Zdhhc13, Zfp106, Zmpste24, ZNF25, ZNF251, Znrf1, Zscan22

Down-regulated or lower (721):
Cert1, Tnxb, Vps9d1, Dock7, Col18a1, Spc24, Rxrg, Aacs, Hp1bp3, Pitpnm2, Tent5c, Ubr2, Bdh2, Rnf145, Ache, Capn7, Hpgds, Slc67a1, Opa1, Aspn, Scap, Mapk1, Elovl2, Prr36, Dhtkd1,
Itm2b, Aldh7a1, Fam13a, A1bg, Gabarapl1, Mxi1, Aadac, Col16a1, Daam1, Erln, Pip5k1c, Myo6, Plscr2, Kat2b, Nrep, Uqcrc2, Tnfrsf19, Awat2, Acaa1a, Mfsd1, Pttg1ip, Abhd16a, Bckdha, Hsd17b6, Pigr,
Ndufaf6, Actn1, Mafb, Tmem106c, Cs, Fads3, Tm7sf2, Nkain2, Hars2, Mgme1, Slc25a21, Macrod1, Nup133, Smarcc2, Kank2, Colec10, Ppp2r5d, Arrdc3, Wee1, Flii, Frmd4b, Arhgap6, Proc, Prps2, Fads2,
Igsf21, Spag4, Eepd1, Dct, Gas1, Stat5b, Sbk1, Mrps35, Impa2, P2ry1, Homer2, Rnf167, Ctc1, Ociad2, Gm2a, Slc10a1, Nr4a2, Hspa12a, Chrne, Dmpk, Crebl2, Prlr, Aplp2, Maz, Cys1,
Umps, Scrn3, Dbp, Rnpepl1, Fam228b, Fam8a1, Slc25a37, Ift46, Hdac11, Ppp1r3e, Gpr12, Kctd2, Pla2r1, Pard3b, Rbpms2, Ndc1, Ca5a, Itpka, Xcr1, Pdcd4, Mettl27, Snx29, Tprkb, Tango6, Rbp1,
Efemp1, Sdha, Cnn1, Septin4, Fgfr3, Txndc16, Slc17a4, Rdm1, Dgkz, Glul, Lrp4, Als2, Ormdl1, Sntg2, Sema3d, Stard8, Papss2, Col14a1, Gdf6, Rab5b, Dlgap1, Cyb5a, Or52h1, Map2k6, Cop1,
Telo2, Ugp2, Kif1b, Pierce2, Tfap4, Dspp, Acad9, Aldh2, Robo2, Aifm3, Ccdc30, Fbln5, Hibadh, Ptprf, Atp8a1, Tmem201, Atg3, Slc25a44, Taok3, Creg1, Ugt3a1, ADH1C, Cnst, Dazl, Pard3,
Map2k3, Idh3b, Tmem106b, Dock9, Gcsam, Cdc14b, Klf13, Ntm, Hectd3, CES3, Mapkapk3, Mrpl3, Ocln, Mlxipl, Bphl, Cyp7a1, Kcnj5, Pon1, Mroh7, Zfp385b, Slc1a2, Abcg8, Cyp4x1, Tkt, Mrpl39,
Nono, Afmid, Phlpp1, Col4a3, Dcxr, Upp2, Syt1, Cfap20, Naaladl2, Blnk, Fcer2a, Wdfy2, Camk1d, Hadh, Acot12, Il1rap, Wdr6, Slc16a11, Igfbp2, Slc25a10, Lrit1, Msmp, Dis3l, Ank, Pm20d1,
Dclk3, R3hdm2, Serpinf1, Retreg2, Rhou, Slc27a5, Il15, Mccc1, Ccnd1, Rdx, Angptl2, Mamdc2, Faap100, Mapk9, Tgfbi, Htra4, Marchf8, Ppargc1b, Galm, C6, Mbl2, Sned1, Dusp6, Sap18, Myo10,
Apoc1, Tmem184a, Cct4, Csnk2a1, Pklr, Sorcs2, Kcnj16, Pmf1, Ids, Acad10, Tob1, Afg2b, Ptdss1, Fgf12, Cyb5r3, Anks4b, Ccn1, Dennd2a, Abcg5, Aldh9a1, Lipg, Tpm2, Gcdh, Bank1, Papln,
Smpdl3a, Deptor, Fbln2, Vdac1, Tlcd1, Wrn, Nfix, Azin1, Crym, Ttll10, Pik3ap1, Rab1b, Ndufaf1, Ttc28, Pcolce2, Osbpl5, Dgat2, Bri3, Reln, Dhrs7, Fitm1, Ppp1r37, Fam151b, Kcna2, Gchfr,
Pgcka1, Esd, Lig1, Hsd17b11, Cse1l, Cmtm6, Caprin2, Slc16a2, Dnajc28, Tcf7, Tmem26, Tmem131l, Dkc1, Tmem50a, Cln3, Nmrk2, Gprc5c, Mgst3, Madd, Tmprss6, Cd5l, Ube2r2, Paxx, Timp2, Cryz,
Pcyt1a, Dapk2, Colec12, Lrit2, Nrxn2, Mme, Zbtb12, Nyap1, Map3k4, Prok1, Ccdc148, Gngt1, Pola1, Rd3, Fnip2, Iah1, Auh, Brd7, Suds3, Enpp5, Mturn, Tmem70, Rcbtb1, Rnf123, Sucnr1,
Cldn12, Apoe, St13, Pdpr, Ndfip1, Plpp3, Arhgap12, Slc35b2, CYP2F1, Aldh5a1, Haus4, Rab3ip, Bckdhb, Ralgps2, Ypel3, Gprin3, Hnmt, Slc66a2, Pdk1, Cyp27a1, N4bp2l1, Cpped1, Amz1, Trem2, Slc39a8,
Ccdc3, Atp6v0d2, Dpp4, Aox1, Cars1, Gckr, Inpp5e, Cyfip1, Nrxn1, Chp2, Angptl6, Tagln, Sord, Dut, Nhsl3, Tcn2, Pfkm, Hspa8, Mkln1, Gcsh, Tbc1d2b, Rab10, Mlycd, Tk1, Acadsb,
Pgrmc1, Inmt, Xpc, Tmem14a, Arsb, Tmem276, Gnpda1, Vsig4, Ncmap, Retreg3, Ptprt, Slc38a7, Tulp2, Aspscr1, Plekha6, Tfcp2l1, Dolpp1, Tgfbrap1, Pgm1, Mmp19, Emp2, Scaper, Echdc3, Ago1, Mthfs,
Gsto1, Dlat, Cbln3, Tex264, Gid4, Acta2, Adgra3, Plcg1, Hcfc1r1, Adamts13, Tmem63b, Prdx4, Erlin2, Cyp4v3, Lama2, Mtx3, Clec4g, Sardh, Daglb, Per3, Rida, Ca1, Gclm, Spata6l, Pcsk6,
Sult1a1, Casp9, Pwwp3a, Tcea3, Pank1, Il18, Myl9, Vegfa, Cdh18, Ipo8, C2cd4d, Xkr8, Faah, Gch1, Npepl1, Rassf8, Nes, Suclg2, Adgrd1, Letm2, Alb, Prodh2, Mpc1, Pusl1, Adrb1,
Pag1, Bri3bp, Fastkd2, Ddah1, Sepsecs, Ehd3, Cdc25b, D130043K22Rik, Mid1ip1, Prr5, Kcnab2, Sugct, Acaca, Slc22a7, Cbx7, Wfdc1, Ccdc171, Pccb, Lifr, Gpld1, C8g, Abcd2, Brca2, Farp2, Zfp276,
Nsmf, Hspd1, Tbc1d10a, Fggy, Kbtbd7, Colec11, Fbxo3, Ltbp4, Apoa2, Hlf, Pipox, Tmbim6, Casp6, Adgrv1, Cd82, Abtb1, Ogn, Cdh13, Kazald1, Ccl27a, Itga8, Tars3, Klhl22, Parp6, Ptk6,
Npr2, Dlg1, Cds2, Fam219b, Uqcc1, Mc3r, Dll1, Usf2, Ngef, Stard9, Ak2, Kxd1, Olfml1, Abcd3, Ptger2, KIAA0930, Mroh2a, Ctsd, Gstt1, Syce2, Nqo2, Nit2, Eif4b, Ecm1, Rusf1,
Zfhx4, Fdx1, Dele1, Fam149a, Maob, Lrpap1, Cdkn1c, Rhpn2, Fhod3, Palm3, Agk, Sc5d, Slc16a7, Ndrg2, Kdsr, Sdhb, Cmtm8, Ncald, Ell3, Idh2, Fzd8, Ca2, Exd2, Wdtc1, Frmd4a,
Klc4, Postn, Ube2h, Rragb, Copg2, Actg2, Fbxo21, Etfa, Aldh4a1, Mettl26, Bcar1, Mboat7, Lipc, Insyn1, Echs1, Myl1, Otc, Hdac6, Igfals, Hepacam2, L3mbtl1, Svil, Slc25a31, Agmat, Rab14,
Nr1d1, Spata2l, Gask1a, Srgap3, Col24a1, Ppp6r1, Htatip2, Sgpp2, Sft2d2, Gbe1, Ctsb, L2hgdh, Tbc1d9b, Mertk, Thrsp, Pcyt2, Grtp1, Arhgef37, Recql4, Bicd2, Fn3k, Cd99l2, Atic, Pgm5, Smim17,
Man2b1, Tmem144, Cisd1, Isoc1, Nrn1, Hrg, Trpc7, Ppm1b, Fech, Rbp4, Dhrs3, Prxl2a, Cpq, Limd2, Ca8, Cimip3, Anks1, Cd300lg, Ghrl, Pdxdc1, Rgn, Dpyd, Dhfr, Slc27a2, Sod1,
Serpina6, Hao2, Ctsf, Sh3bp5l, Lcn8, Fcmr, Cep250, Cyp7b1, Pkp4, Ptgr3, Tom1l2, Nadk, Coasy, Mpc2, Lin7a, Abca2, Shpk, Grid1, Ivd, Txnl4b, Mov10, Rarres1, Sptb, Pde4c, Asb18,
Dynll2, Pih1d1, Map4, Man2a2, Klhl13, Sipa1l3, Prpf8, Hgfac, Sms, Rnf186, Erbb4, Rab17, Afm, Slc35a1, Fads1, Ppp2r3a, Dsg2, Clec4f, Nav2, Cyp46a1, Rps27a, Gamt, Plxdc1, Cadm3, Rxfp3,
Abi3bp, Spag7, Dmac2, Pygl, Oat, Tnfaip8l3, Astn2, Aqp8, Padi3, Dbt, Thnsl2, Wscd1, Ttr, Cwf19l1, Aldh6a1, Rdh16, F13b, Pdlim4, Corin, Cdadc1, Pkhd1l1
